Organism: Homo sapiens
Source: Enrichr library LINCS L1000 Chem Pert
Set type: genes differentially expressed after treatment with a drug or compound
Resource: https://clue.io/

Up-regulated or higher (61):
LIMCH1, CENPN, ATG9A, DHX38, JAK3, AIPL1, CA4, TAF1A, ABCA6, HDAC6, ANKRD10, DDB2, SPAG7, ABCC6, ARL6IP4, GINS2, AKT1, NOX4, COX7A2, ARHGAP32, CALM1, EHD2, APOE, NR4A1, CLEC7A,
FRY, TOR1AIP1, CYP2A7, KLC2, SYK, CDKN2D, AURKA, ADAMTS7, ABCA5, PKIG, AKAP13, XBP1, DYNC1LI2, CYP1A2, PRCP, HBB, C11orf71, UBQLN2, ACO2, ART3, ZWINT, CCDC59, DNAH6, ARID5B, EHD1,
CD6, BAG4, ANP32A, AMDHD2, TBC1D31, SORBS3, CASKIN2, ARHGAP33, CACNA1I, HOMER2, WASHC3

Down-regulated or lower (58):
- ABHD2 (abhydrolase domain containing 2, acylglycerol lipase)
- ABHD6 (abhydrolase domain containing 6, acylglycerol lipase)
- ADGRE3 (adhesion G protein-coupled receptor E3)
- APOOL (apolipoprotein O like)
- ARL1 (ARF like GTPase 1)
- ASRGL1 (asparaginase and isoaspartyl peptidase 1)
- BICD2 (BICD cargo adaptor 2)
- CASP3 (caspase 3)
- CCR9 (C-C motif chemokine receptor 9)
- CDC16 (cell division cycle 16)
- CDK1 (cyclin dependent kinase 1)
- CENPC (centromere protein C)
- CMAS (cytidine monophosphate N-acetylneuraminic acid synthetase)
- COL11A2 (collagen type XI alpha 2 chain)
- CRY2 (cryptochrome circadian regulator 2)
- CTNNA1 (catenin alpha 1)
- DHRS2 (dehydrogenase/reductase 2)
- DICER1 (dicer 1, ribonuclease III)
- DVL1 (dishevelled segment polarity protein 1)
- EML3 (EMAP like 3)
- FN1 (fibronectin 1)
- GATA2 (GATA binding protein 2)
- GNB3 (G protein subunit beta 3)
- H2BC8 (H2B clustered histone 8)
- HFE (homeostatic iron regulator)
- HSPA13 (heat shock protein family A (Hsp70) member 13)
- HSPH1 (heat shock protein family H (Hsp110) member 1)
- HTR2C (5-hydroxytryptamine receptor 2C)
- HTR3A (5-hydroxytryptamine receptor 3A)
- IGHM (immunoglobulin heavy constant mu)
- IL1B (interleukin 1 beta)
- IL22RA1 (interleukin 22 receptor subunit alpha 1)
- IMPG1 (interphotoreceptor matrix proteoglycan 1)
- INO80B (INO80 complex subunit B)
- KCTD12 (potassium channel tetramerization domain containing 12)
- LAGE3 (L antigen family member 3)
- LYRM1 (LYR motif containing 1)
- MAGI1 (membrane associated guanylate kinase, WW and PDZ domain containing 1)
- MAP3K12 (mitogen-activated protein kinase kinase kinase 12)
- NFIB (nuclear factor I B)
- NOTCH1 (notch receptor 1)
- NR3C1 (nuclear receptor subfamily 3 group C member 1)
- NT5DC2 (5'-nucleotidase domain containing 2)
- OR2W1 (olfactory receptor family 2 subfamily W member 1)
- OSBPL7 (oxysterol binding protein like 7)
- PAK6 (p21 (RAC1) activated kinase 6)
- PKLR (pyruvate kinase L/R)
- PPP1R15A (protein phosphatase 1 regulatory subunit 15A)
- PRX (periaxin)
- RBM15B (RNA binding motif protein 15B)
- SMNDC1 (survival motor neuron domain containing 1)
- SYNRG (synergin gamma)
- TLR4 (toll like receptor 4)
- TRAM2 (translocation associated membrane protein 2)
- ZNF586 (zinc finger protein 586)
- ZNF783 (zinc finger protein 783)
- ZNHIT2 (zinc finger HIT-type containing 2)
- ZNHIT6 (zinc finger HIT-type containing 6)

Set: CPC004 VCAP 6H-cycloheximide-10.0
